Gene list: paromomycin-4420
Species: Homo sapiens
Database: Harmonizome dataset CMAP Signatures of Differentially Expressed Genes for Small Molecules
Set type: small molecule perturbation
Association: gene-small molecule associations by differential expression of gene following small molecule perturbation
Measurement: gene expression by microarray

Increased expression (99):
- DLG4 (discs large MAGUK scaffold protein 4)
- BLTP1 (bridge-like lipid transfer protein family member 1)
- SHOX2 (SHOX homeobox 2)
- ADAM23 (ADAM metallopeptidase domain 23)
- MTHFR (methylenetetrahydrofolate reductase)
- CCDC87 (coiled-coil domain containing 87)
- MYO9B (myosin IXB)
- SSX3 (SSX family member 3)
- LARGE1 (LARGE xylosyl- and glucuronyltransferase 1)
- MCAM (melanoma cell adhesion molecule)
- MAPRE3 (microtubule associated protein RP/EB family member 3)
- GNG11 (G protein subunit gamma 11)
- KLHDC8A (kelch domain containing 8A)
- HECW1 (HECT, C2 and WW domain containing E3 ubiquitin protein ligase 1)
- GZMB (granzyme B)
- SLCO1B1 (solute carrier organic anion transporter family member 1B1)
- RHBG (Rh family B glycoprotein)
- GM2A (ganglioside GM2 activator)
- PDHA2 (pyruvate dehydrogenase E1 subunit alpha 2)
- RARA (retinoic acid receptor alpha)
- ADAMTS7 (ADAM metallopeptidase with thrombospondin type 1 motif 7)
- DOP1B (DOP1 leucine zipper like protein B)
- OR10C1 (olfactory receptor family 10 subfamily C member 1)
- TAS2R1 (taste 2 receptor member 1)
- LLGL1 (LLGL scribble cell polarity complex component 1)
- ZNF44 (zinc finger protein 44)
- ACVR1B (activin A receptor type 1B)
- PLXNB1 (plexin B1)
- LYZL6 (lysozyme like 6)
- LIMS2 (LIM zinc finger domain containing 2)
- CSF2 (colony stimulating factor 2)
- SELE (selectin E)
- SPRED2 (sprouty related EVH1 domain containing 2)
- PDE1C (phosphodiesterase 1C)
- CD6 (CD6 molecule)
- BCL2L10 (BCL2 like 10)
- ARHGEF38 (Rho guanine nucleotide exchange factor 38)
- NTF3 (neurotrophin 3)
- MAF (MAF bZIP transcription factor)
- PTGIR (prostaglandin I2 receptor)
- WNT2B (Wnt family member 2B)
- CR1 (complement C3b/C4b receptor 1 (Knops blood group))
- TP63 (tumor protein p63)
- FGL2 (fibrinogen like 2)
- NEFM (neurofilament medium chain)
- SH3BP1 (SH3 domain binding protein 1)
- GGT1 (gamma-glutamyltransferase 1)
- SPTB (spectrin beta, erythrocytic)
- RIMS1 (regulating synaptic membrane exocytosis 1)
- SCN10A (sodium voltage-gated channel alpha subunit 10)
- LTBP4 (latent transforming growth factor beta binding protein 4)
- SCAND2P (SCAN domain containing 2 pseudogene)
- VNN1 (vanin 1)
- CIDEB (cell death inducing DFFA like effector b)
- ADRA1D (adrenoceptor alpha 1D)
- HDLBP (high density lipoprotein binding protein)
- RIF1 (replication timing regulatory factor 1)
- CLEC7A (C-type lectin domain containing 7A)
- POU5F1B (POU class 5 homeobox 1B)
- MYH8 (myosin heavy chain 8)
- SLC10A1 (solute carrier family 10 member 1)
- CTSZ (cathepsin Z)
- CNPY4 (canopy FGF signaling regulator 4)
- IL36G (interleukin 36 gamma)
- CEP112 (centrosomal protein 112)
- SLC6A9 (solute carrier family 6 member 9)
- CLSTN3 (calsyntenin 3)
- TNK2 (tyrosine kinase non receptor 2)
- PBXIP1 (PBX homeobox interacting protein 1)
- ALDH6A1 (aldehyde dehydrogenase 6 family member A1)
- E2F2 (E2F transcription factor 2)
- COL8A2 (collagen type VIII alpha 2 chain)
- POU2F2 (POU class 2 homeobox 2)
- THY1 (Thy-1 cell surface antigen)
- AKT2 (AKT serine/threonine kinase 2)
- COL1A1 (collagen type I alpha 1 chain)
- PSG4 (pregnancy specific beta-1-glycoprotein 4)
- GPR85 (G protein-coupled receptor 85)
- TM4SF5 (transmembrane 4 L six family member 5)
- RUNX3 (RUNX family transcription factor 3)
- HCRT (hypocretin neuropeptide precursor)
- CYTH4 (cytohesin 4)
- DAPK2 (death associated protein kinase 2)
- SYNDIG1 (synapse differentiation inducing 1)
- CHI3L1 (chitinase 3 like 1)
- LEFTY1 (left-right determination factor 1)
- VN1R1 (vomeronasal 1 receptor 1)
- CYP2A6 (cytochrome P450 family 2 subfamily A member 6)
- TRPM2 (transient receptor potential cation channel subfamily M member 2)
- RUNX1 (RUNX family transcription factor 1)
- LILRB2 (leukocyte immunoglobulin like receptor B2)
- FST (follistatin)
- NAB1 (NGFI-A binding protein 1)
- IVL (involucrin)
- MPL (MPL proto-oncogene, thrombopoietin receptor)
- GUCY2D (guanylate cyclase 2D, retinal)
- HOXA6 (homeobox A6)
- ARHGAP28 (Rho GTPase activating protein 28)
- FAM163A (family with sequence similarity 163 member A)

Decreased expression (95):
ACTL8, AFAP1, AGMAT, AP1S1, ATAD5, BAX, C19orf73, CACNA1H, CBL, CCP110, CDC42EP1, CDKN2D, CFAP45, CHRM3, CTSF, DDX51, DGKQ, DIXDC1, DNAJA4, EMSY, ERCC6, ETV6, FAM204A, FBXO31, FER,
FOXJ2, GABPA, GAMT, GNL3LP1, H2BC4, HERC5, HIRA, HOXB2, IFIT1, IFNAR1, IFT22, IFT54, IPO8, IRF9, KLF7, KRT24, LHX6, LIME1, LMNB1, LOC157562, MATCAP2, MBTD1, MEGF6, MRPL52, NBEA,
NFKBIL1, NLRX1, NME5, NRSN2, ODAD2, OLFML2A, PHC1, PHEX, PITX2, PLCD1, POMT2, PRKCE, PROS1, RIGI, RNF125, RNF2, RPL10L, RPL23AP32, S100A2, S100A4, SEMA4D, SERPINE2, SERPINF1, SERPINI1, SKI,
SLC9A5, SPIDR, SPINK4, SREK1IP1, STRA6, SUPT3H, THNSL1, TM6SF1, TMEM120B, TPSG1, TRIM36, TSGA10, TTC17, VEZT, VLDLR, VPS37B, WDR33, ZNF286A, ZNF623, ZNF675
